# TFPI OE human GSE30037 sample 2338

Organism: Homo sapiens
Source: Enrichr library Gene Perturbations from GEO
Set type: genes differentially expressed after knockdown, knockout, mutation or overexpression of the named gene
Resource: http://www.ncbi.nlm.nih.gov/geo/

Up-regulated or higher (379):
NCAPH LOC441233 TIPIN CENPU ARHGAP11A PRIM2 MTHFD1 ETV5 HJURP CRY1 BLM SNRNP40 TUBB4B SPAG1 JPH1 H2AC16 DCLRE1B TUBA4A PBK GINS2 TMPRSS15 KLF12 CDCA3 EZH2 MYBL1
DHFR H4C2 HAUS2 PAQR5 EGR1 TMPO KIF18A DPT PEA15 ANKRD1 PDE7B E2F7 ORC1 MCM8 YWHAH BUB1B GINS4 STIL HELLS DNMT1 CENPQ TTK RBL1 ATAD5 SASS6
ETV1 TEX30 MDC1 C12orf75 ELOVL4 UBE2T FEN1 NUSAP1 H2AC7 MYPN H3C10 EXOSC9 NCAM2 CCNE2 SNORD115-31 STEAP1B LMNB1 C4orf46 POLA1 MRPL13 RPSAP52 C18orf54 ERCC6L AKR1B10 BMAL2
ID3 GNG11 MYO19 MNS1 RAD51 ZWILCH AADAT BRCA1 SPC24 H2BC12L MND1 H2BC14 SERPINE1 TUBA1B H1-3 MELK SEMA3A CEP15 GABRQ MCM10 LOC101928673 PRSS23 CCDC77 H4C14 SYBU
PARPBP CDK2 H2AC4 IGFBP1 FAM149B1 PLEK2 CENPI PEG10 CDCA7 H2BC15 FASN TBC1D31 KIF23 HSPH1 PTGER2 CIP2A BRIP1 CCN2 MTERF3 ANLN CCNE1 GINS3 IL33 LAMA4 VRK1
RRS1 CKAP2L PCNA CKS2 H4C13 NAV3 TIMM21 NAV1 AURKB RANBP1 WDHD1 TLCD4 OIP5 BRCA2 RRM2 RAD51AP1 RFC3 TUBA1A TYMS APOBEC3B SLC1A1 ARRB1 H2AC14 DTL CCDC86
H1-1 FANCC SPC25 NUP107 POLE2 CEP55 SLC30A1 H3C8 CHEK1 CHN1 NEIL3 TRIP13 TOPBP1 F3 DEPDC1B PRR16 ETV4 PKMYT1 CHAF1A TUBGCP5 DCTPP1 H4C3 BRI3BP DCK FN1
ADGRF1 H3C2 ASF1B RFC5 CHAF1B KIFC1 KIF11 MED27 RFC4 TFPI2 NPTX2 GMNN EMP2 KNTC1 TMEM106C MCM4 SMC1A DKK1 RAB1C KCNMA1 H2BC10 SGO1 POP5 CDCA5 FAABTP
AUNIP H2AC12 LACTB2 NCAPD3 CDC6 SRPX2 MYBL2 CEP128 SCHIP1 FOXM1 BUB1 MCM6 FAM111B H2BC9 DSN1 CDC25A CCNA2 BARD1 KDELR3 SKA1 MMS22L RANGAP1 APOD H3C1 ZWINT
ENC1 MRTO4 SLC29A1 VSNL1 SGO2 CENPN MTFR2 HYLS1 ALYREF CDC45 TUBG1 H4C15 PSMC3IP H2BC8 RAD54L CEP78 CDH6 LIG1 RAD51C NDC80 BRMS1 CD24 H4C4 POLD3 PRIM1
RPA2 ANTXR2 AURKA H2AC21 MCM7 GINS1 TK1 RNASEH2A SMC2 SUV39H1 SLITRK6 FANCD2 CDK1 DTYMK RFWD3 TIGAR HSP90AA2P H3C11 TCF19 ZNF367 WDR76 H3C13 SLC25A19 MRPL15 DNA2
TSPAN5 GEM CHAC2 SPAG5 H2AC13 EXO1 CLSPN CALM1 CPA4 POLR3G DDIAS FIRRM ANKRD22 MASTL FIGNL1 H3C7 HSP90AA6P HAUS8 PIGW KLHL13 CCNF XRCC2 CCDC138 POLR2K H2BC13
FANCI GAL SPDL1 CENPO NUF2 H2BC7 MSH2 CCDC68 MTBP ZNF718 MICA KIF15 H1-5 MAD2L1 ESCO2 CDK6 H2BC11 H4C8 CEP152 CDC7 ECT2 H2BC4 RFC2 FANCG NUP85
H2AC20 CDCA2 GCLM NUP93 TIMELESS PGP POLA2 ATP1B1 CAV1 CENPE SMCO4 HMGA2 SNCA CENPK HPD IGFBP3 HNF4G MCM2 H2AC18 EIF5A2 NCAPG2 MKI67 KIF20B PTDSS1 ATAD2
FABP5P3 EMP3 KPNA2 C5orf34 HPGD ORC6 DEPDC4 MCM5 DSCC1 PLA2G4A OSGIN2 CHRNA5 SFR1 LOC1720 CTNNAL1 FOSB MCM3 PLK4 PLK1 CENPL FBXO5 TACC3 TMEM14A H2AC8 H2AC15
LYAR RAD18 CDK2AP1 SHCBP1

Down-regulated or lower (221):
AARS1, ABCA6, ABLIM2, ACKR1, ACO1, ACSL1, ADCY3, ADSS1, AHNAK2, AHSA2P, ALDH1L2, ANXA3, AOPEP, APMAP, APOL6, ARFGAP3, ARL4D, ARRDC4, ASNS, ATF4, BCHE, BCKDHA, BCL6, BIRC3, C1R,
C1RL, C1S, C3, C4A, CADM3, CALCOCO1, CARS1, CASP14, CBS, CCDC69, CCL20, CD14, CD55, CFB, CFH, CFHR1, CFI, CHAC1, CHI3L1, CHI3L2, CLCA2, CLDN1, CLGN, CLIC4, CLK1,
COL17A1, CRIPAK, CSTA, CTH, CXADR, CXCL1, CXCL8, CYB561A3, DCN, DDIT3, DEPP1, DLL1, DNAJB9, EFNA1, EHF, EPB41L4A, ERAP1, ETS2, FAAH2, FAP, FBN2, FGL1, FZD4, GALNT15, GARS1,
GBP2, GDPD1, GFPT1, GGT5, GM2A, GPR141, GRAP, GRB10, GRINA, GSAP, H6PD, HBP1, HERPUD1, HES1, HK2, HP, HSD17B2, ICAM1, IFIT2, IFITM1, IFNGR1, IL1A, IL1B, IL1R1, IL1R2,
IRAK3, ITGB4, JMY, KCNT2, KDM5B, KLHDC1, KLHL24, KRT15, KRT17, LAMB1, LAPTM5, LETMD1, LOX, LPAR6, LTBP1, MAL2, MAOA, MARS1, MIR205HG, MIR21, MIR224, MIR23B, MIR29C, MIR3074, MIRLET7F1,
MRGPRX3, MST1, MTHFD2, MUC1, NABP1, NAMPT, NCOA7, NEDD4L, NFE2L1, NFIL3, NUPR1, OCR1, OGT, P2RX4, PAPPA2, PCDHB14, PCDHB4, PCK2, PDZK1IP1, PHGDH, PHYKPL, PLAC1, PNRC1, PRG4, PRICKLE1,
PSAT1, PTPRM, RAB30, RBMS3, RFPL4B, RIPOR2, RSRP1, S100A12, S100A8, S100A9, SAA1, SAA2, SAA4, SAMSN1, SARS1, SAT1, SATB1, SDR16C5, SEL1L3, SERPINA1, SERPINA3, SERPINB3, SH3RF2, SLC11A2, SLC39A14,
SLC39A8, SLC3A2, SLC45A4, SLC5A3, SLC6A9, SLC7A11, SLC7A2, SLC7A5, SLC9A9, SLFN5, SLPI, SNED1, SNORA22, SOD2, SPRYD4, SPX, STAT2, STAT4, SULF1, SUSD2, SYT8, TC2N, TCP11L2, TGM1, THSD1,
TMEM39A, TNFAIP2, TNFAIP3, TNFAIP6, TNNI2, TRANK1, TRIM25, TRIM52, TSHZ2, TSPAN1, TSPAN31, TXNIP, UGCG, VNN1, WARS1, WBP1L, WHR1, WWC1, YPEL5, ZNF224, ZNF841

Study: GSE30037
